# CPC006 HT29 6H-pi 103 hydrochloride-11.1

Organism: Homo sapiens
Source: Enrichr library LINCS L1000 Chem Pert
Set type: genes differentially expressed after treatment with a drug or compound
Resource: https://clue.io/

Up-regulated or higher (8):
CCNA2 CDH2 DTL EBP JPT2 NOTCH1 ZNF148 ZNF821

Down-regulated or lower (2):
- HLA-DRA (major histocompatibility complex, class II, DR alpha)
- NPC1 (NPC intracellular cholesterol transporter 1)
